CRCGN017_MCF10A.WT.HP_24H:P18
Homo sapiens, Harmonizome dataset Carcinogenome Chemical Perturbation Carcinogenicity Signatures

ifosfamide 11.24 um perturbation at 24 h in MCF10A.WT.HP (Carcinogenome)

Set type: small molecule perturbation
Association: gene-small molecule perturbation associations by differential expression of gene following small molecule perturbation
Measurement: gene expression by L1000 assay

Increased expression (82):
DUSP11, HERC6, EIF1AY, KDM5D, DDX3Y, PDLIM1, NT5C2, TMEM14A, DDR1, EMC2, PROS1, IRAK4, IL36G, SLC25A13, RMDN1, SAMD9, CDK6, USP9Y, TMEM135, CGB8, SPAG5, IL1R2, RNFT1-DT, KLK8, AFTPH,
NUDT2, WDR43, GPATCH2, PLEKHJ1, COBL, HSPA4L, HIBCH, IL13RA1, PMVK, MFN1, TIMCC, AP1M2, TNFSF14, PON2, CENPM, TMEM106C, DDX10, FGGY, WASHC4, VWF, HS3ST3A1, EBI3, CYB5R1, HIP1, FKBP9,
SLC38A6, SH3YL1, NDUFAF4, PDCD11, MCM9, HIKESHI, PLSCR3, RBM47, MYO18A, ARF5, MPZL1, S1PR4, BTG1, PEX2, WDR83OS, KIF4A, ZKSCAN1, DNM2, UBR5, MAPK3, BST2, FZD6, MYOF, EIF3G, GLTP,
NOC3L, GNAI2, EPHB4, CRIM1, STAT5A, TARBP2, NUDT6

Decreased expression (250):
NUP85, FASTKD5, GNAS, SAP30BP, SMC1A, TLCD3A, RPL38, MRPS7, KCTD2, NELFCD, LZTS3, SUMO4, LOC124905557, UBA1, RPN2, ZRSR2, NAT9, THAP11, MRPL58, ATP5PD, PPP2R3C, HPS6, NOL4, MAPKAPK3, ATRN,
PRPSAP1, CALM2, ATP5F1E, GGA3, CDR2L, SEPTIN6, CASKIN2, GRB2, KDM5C, SLC35G2, ARSL, UCKL1, MMP8, PUDP, ALDH7A1, CKB, MAD2L1BP, LSAMP, FXYD1, TUBA1C, MARCO, PCDH8, IL1RAPL2, PHOSPHO2-KLHL23, H3-3B,
KCNA2, HLA-A, MEPE, LLGL2, UBE2O, FAIM, KHDRBS2, NPTX1, DNMT3L, ZNF529, POPDC2, GSPT2, TUBA1B, IDH3B, PCP4, BPHL, ARHGEF6, TMEM94, SERPINF1, GCHFR, KDM6A, ZNF223, PYGO1, HGS, GRN,
SNRPB, POTEF, GDF15, RBM42, HS3ST2, DDX25, SUMO2, KLHL11, NTM, LDHA, TDRD1, DUS1L, VPS53, SRPRA, CEMIP, ACTR5, HELZ, ALOX5, FEN1, ACTL6B, H1-0, SEPTIN9, CBFA2T2, KLHL3, ADRA2A,
ZNF286A, PDE1A, LRP5, MXRA7, PDE3B, DHX8, CPAMD8, REG3A, GPR19, UBA2, DHX16, RPL3, HSPB7, CNTNAP1, TUBA1A, SLC38A12, WDR45B, SKI, FAM131A, PRR16, PDHA1, ACSL6, LECT2, ZNF780A, PIGZ,
ESF1, SRD5A3, USP9X, SMAD9, SCMH1, OLFM4, HACD1, ZNF254, PTMA, SERPINA4, RCAN3, BEAN1, ACTG1, PSMD12, YBX1, PZP, ZMYM6, ADAM7, ZNF287, CORO2B, DEFA6, HEXB, FXYD7, CDK5R2, ZNF536,
BCORL1, DRD1, CHCHD2, TBC1D16, RAMP1, VWA1, CSPG5, PIK3R4, DDX3X, SV2B, MYH15, CASQ2, MFAP4, PNPLA4, VAX2, NEUROD2, ITGB6, ZXDB, TBC1D19, CNKSR2, GABBR2, TNFRSF6B, CDK16, GCNT1, ADORA2B,
P4HA1, LGI1, RNF43, PPM1H, SLCO4A1, ITPKA, RIPPLY3, NEUROD6, EGFL6, ABCG5, FOLH1, ZSCAN2, CYP3A43, SLC25A3, BPI, GREM2, ENOX1, STUM, NTSR2, TMEM51, MRNIP, ETV3, CACNB2, CYP27A1, PRUNE2,
SMARCA1, EDDM3B, HMGN2, SC5D, ARMC7, CTSK, CTXND1, LIPG, RNF113A, EPHA5, EIF1, IL1RAPL1, TACR2, GABRA1, MAPK8, CDH20, NPY5R, ENTREP2, RHCE, MAP2K1, SH2B3, NELL1, CCDC181, TBR1, PYHIN1,
IL2, SLITRK3, PARD6B, IL5, UBC, SV2C, PANK2, SLC6A15, ANKMY2, STMN3, NCAM2, UBA52, CCN5, GPATCH1, SLBP, GPR22, GDF10, WBP2, CAMK4, DEFA5, ADRB1, LDLRAD4, PLN, PTPN22, TIMP1
